Gene set: H3K36Me3 Epigenome Nucleotide Variations GSE99155 3
Species: Mus musculus
Database: Enrichr library RNAseq Automatic GEO Signatures Mouse
Study: GSE99155
Set type: genes differentially expressed between conditions of a GEO RNA-seq study

Up-regulated or higher (250):
9330159F19Rik, Abcb6, AC149090.1, Acacb, Acp7, Acvr1b, Adap1, Aifm2, Aire, Aldh2, Amn, Ankrd35, Ano9, Anpep, Anxa4, Apoc1, Aqp3, Arhgap45, Arhgap9, Asns, Atp11b, Atp1b1, Atp9a, AU018091, B330016D10Rik,
Bcam, Bicral, Btbd19, CAAA01093181.2, Capns1, Catsperz, Cbs, Ccdc3, Ccdc88b, Ccdc88c, Ccnd3, Ccp110, Cd37, Cd68, Cdc42ep2, Cdk2ap2, Celf5, Celf6, Celsr1, Chd5, Cib1, Clip4, Cmah, Cobl, Colgalt1,
Coro2b, Cox4i2, Csnk1e, Cspg5, Cth, Cubn, Cyp2s1, Cyp4f13, Dalrd3, Dennd2c, Dixdc1, Dnmt3l, Dock3, Drc7, Dyrk3, E2f1, E2f2, Emc9, Esyt1, Etnk1, Etv4, Extl1, Fam168a, Fanci, Fbxo2,
Fbxo24, Fgf11, Fgf4, Fgfbp3, Fgfr4, Fmc1, Folr1, Foxj1, Gabarapl2, Gabbr1, Gjb5, Gls2, Gm11400, Gm15186, Gm20547, Gm20605, Gm21854, Gm29427, Gm43028, Gmppa, Gpr37l1, Gpr4, Grik3, Grtp1, Gsta4,
Hes2, Higd2a, Hsf4, Hspb1, Icam1, Irf2bpl, Irf5, Isoc2a, Itga3, Itpk1, Itpka, Kank3, Kbtbd11, Kcnip2, Kcnj4, Kdelr3, Khdc3, Kifc3, Klf4, Klhl26, Mafa, Lage3, Lama5, Laptm5, Lingo3,
Lipe, Lpin1, Ltbp4, Man1b1, Man2b1, Map4k1, Matn3, Mcam, Mdga1, Mdm4, Mgarp, Mgat3, Misp3, Mkrn1, Mmrn2, Morn5, Mpc1, Mroh6, Mrpl57, Msmo1, Mtcl3, Mvp, Mybl1, Mymx, Neurl1a,
Nme4, Npr1, Nrm, Nudt17, Nxph4, Pabir2, Palm3, Parvb, Pcsk6, Pde9a, Perp, Pierce1, Piga, Pik3c2b, Pkp3, Plaat3, Plcb3, Plekhb1, Plk3, Plk5, Pltp, Pomt1, Ppm1n, Prkar2a, Pkd1,
Prmt8, Prr13, Prx, Ptgir, Pvr, Rapgef3, Rbpj, Rgs11, Rgs14, Rlbp1, Rnf5, Rundc3a, Cabp1, Scn3b, Sema4a, Sema6c, Sfi1, Sigirr, Sirt3, Sirt4, Skap2, Slc12a4, Slc25a42, Slc27a3, Slc29a1,
Slc34a3, Slc38a5, Slc39a4, Slc44a4, Slc4a11, Slc52a3, Slc5a11, Slc66a2, Slc7a1, Smug1, Sned1, Sntb2, Soat2, Spef1l, Sptbn4, Srgn, St8sia1, Stag3, Stat6, Stra8, Sun2, Syngr1, Tarm1, Tcea2, Tead4,
Tef, Tgm1, Tlcd3b, Tle5, Tmem106a, Tmem170, Tmie, Tradd, Trib3, Trim47, Trim63, Triml1, Triml2, Urah, Usp48, Utf1, Vwa1, Wdr35, Whamm, Zc3h12a, Zcwpw1, Zdhhc18, Zfp57, Zfyve28, Zwilch

Down-regulated or lower (250):
Loricrin, Abcb5, Abcg3, AC163611.1, Adgrf5, Adgrl3, Aff3, Aim2, Alg13, Alox15, Alyreffm13, Alyreffm14, Alyreffm15, Alyreffm16, Alyreffm17, Amot, Ankle2, Ankrd22, Anxa11, Aplnr, Arhgap36, Arhgef26, Atf7ip, Atp10a, Atp2b1,
Atxn1l, Axin2, BC023829, Bcor, Bloc1s6, Bmp2, C8b, Ca2, Ca3, Ca4, Camk1g, Capn6, Cd274, Cdx2, Chd7, Cnn2, Coch, Col14a1, Col24a1, Cpxm2, Ctdspl2, Cwc22rt1, Cwc22rt2, Cwc22rt4, Cwc22rt5,
Cwc22rt6, Cwc22rt7, Cyp26a1, Ddx3y, Ddx60, Dgkk, Dhrsx, Dnajc5g, Dnmt3b, Dppa3, Dsc2, Dusp4, Duxbl1, Eif1ad10, Eif1ad19, Eif1ad6, Eif1ad7, Eif2s3y, Eif3j1, Eif3j2, Eif4a3l1, Eif4a3l2, Eomes, Epha1, Erap1,
Erdr1x, Etv2, Etv5, Evx1, Fat3, Fbxo15, Fgf5, Fgf8, Fgfr2, Fndc3c1, Frmd4b, Fst, Gbp2, Gbp2b, Gbp3, Gbp4, Gbp7, Gbp9, Glis3, Gm12790, Gm18765, Gm1980, GM21293, Gm7104, Gm8038,
Gm8756, Greb1, Gsc, H3c11, H3c6, H3f4, Il15ra, Il24, Inpp4b, Irf1, Irs2, Kalrn, Kcnj3, Kdm5d, Kdr, Klf18, Klhl6, Krt18, Krt8, Lama3, Ldhb, Lef1, Lefty1, Lefty2, Lgr5,
Lhx1, Lima1, Limd2, Lpar4, Lrrc18, Lsm6, Lsp1, Lypd6b, Lzts1, Maf, Magea4, Maged1, Magel2, Map1b, Mest, Mfsd1, Mgl2, Mid1, Mixl1, Mogat2, Morc1, Mplkipl1, Msx1, Msx2, Mycn,
Nmi, Nefl, Nefm, Nell2, Nhsl1, Nkx1-2, Nlrp4c, Nlrp4f, Nrsn1, Nuggc, Otx2, Parp10, Pcsk1, Pcsk5, Pdlim3, Pdzk1, Peg3, Pim2, Plekhg2, Plekhs1, Pou3f1, Pramel19, Prdm6, Prickle1, Prrc1,
Prtg, Psmb8, Psme1, Psme2, Pwwp4a, Pmp22, Rgs5, Snurf, Ror1, RP24-351P7.8, Rpl39l, Rragd, Rspo3, Ryr3, Sash1, Sema6a, Sp5, Shf, Skil, Slc12a2, Slc15a2, Slc16a2, Slc4a4, Sox11, Sp110,
Sp140, Spata13, Spg11, Spin2c, Sprr2a2, Sprr2a3, T, Tapbp, Tcfl5, Tefm, Tgfb2, Tmem72, Tmprss2, Tnfrsf19, Tph2, Trh, Trim12c, Trim30d, Trim67, Trim75, Ttn, Uba1y, Ube2ql1, Usp17la, Usp17lc,
Usp29, Uty, Vrtn, Vstm2b, Wnt3, Wnt4, Wnt8a, Xlr3c, Xlr5b, Zbp1, Zfp352, Zfp608, Zfp618, Zfp991, Zfp992, Zfy1, Zhx1, Zic2, Zic5, Znf41-ps, Zscan4b, Zscan4c, Zscan4d, Zscan4e, Zscan4f
